Set: Element Lack Cis-Trans Compensation GSE140574 1
Species: Homo sapiens
Database: Enrichr library RNAseq Automatic GEO Signatures Human
Study: GSE140574
Set type: genes differentially expressed between conditions of a GEO RNA-seq study

Up-regulated or higher (250):
ABTB2, AC012512.1, AC093616.4, ACTA1, ACTA2, ACTC1, ACTG2, ACTN1, ADAM19, ADAMTS4, ADM, ADM2, ANK1, ANKRD1, ANXA5, APLN, ARC, ARHGDIB, ARL8A, ARTN, ASNS, ATF3, BAMBI, BBC3, BHLHE40,
BSCL2, BTG2, C1orf226, CADM4, CAPN2, CAVIN1, CCN1, CDC42EP1, CDC42EP2, CDKN1A, CEACAM1, CEBPB, CER1, CHAC1, CHST2, CHST3, CHURC1-FNTB, CLIC1, CNN1, COTL1, CSDC2, CSRP1, CXCL14, CXCR2, DACT1,
DAPK3, DDIT3, DDIT4, DUSP3, DUSP5, DUSP6, EBI3, EGR1, EMILIN2, EMP3, EPAS1, EPHA2, EPS8L2, EXTL3, FAM219A, FAM27E3, FBLIM1, FBLL1, FDXR, FGF21, FHL3, FLNC, FOSL1, FOSL2, FOXL2,
FUT1, G0S2, GABBR2, GADD45A, GADD45B, GAL, GDF15, GDPD5, GJB2, GJB3, GLIPR2, GLTP, GNA14, GPC1, HMOX1, HPCAL1, HSPB8, IER2, IER3, IER5, IFFO2, IGFBP5, IL11, IL32, IL6R,
ILK, INHBE, INPP1, INPP5D, IRF2BPL, ISL2, ITGA3, ITGA5, ITPKB, JDP2, JUN, JUND, KANK3, KCNF1, KCNMB1, KCNS1, KCTD11, KIFC3, KLF10, KLHDC8A, KMT5A, KRT17, KRT18, LAMC2, LARP6,
LIF, LMCD1, LMNA, LOXL4, LRATD1, LRP10, LYPD1, MAB21L4, MAFF, MAFG, MAP3K14, MCAM, METRNL, MICB, MMP14, MMP19, MOB3C, MYADM, MYL7, MYL9, NAB2, NDRG1, NES, NFKB1, NFKBIE,
NGFR, NID1, NOCT, NPPB, NRG1, NUAK2, ODC1, OSBP2, PADI4, PDGFB, PEA15, PGPEP1, PHF19, PHLDA2, PHLDA3, PLAT, PLAU, PLAUR, PLEKHG3, PLK3, PLXND1, PNMA2, POLH, PPL, PPP1R15A,
PPP1R18, PSAT1, PSPH, PXDC1, PXN, RBMS2, RELB, RGS3, RHOB, RIMBP2, RNF19B, RTL5, S100A14, SERPINB8, SERPINE1, SERTAD1, SESN2, SFN, SH2B3, SH2D3A, SH2D3C, SLC1A4, SLC2A1, SLC2A3, SLC35F6,
SLC3A2, SLC43A2, SLC46A1, SLC7A5, SMOX, SOX14, SPARC, SPRY2, SPRY4, SQSTM1, STC2, STK40, STN1, SVEP1, TAGLN, TAGLN2, TGFB1I1, TIE1, TMBIM1, TMCC2, TMEM229B, TMEM59L, TMSB4X, TNFAIP1, TNFAIP2,
TNFRSF10A, TNFRSF10B, TNFRSF10C, TNFRSF10D, TNFRSF12A, TOM1L2, TRBC2, TRIB3, TRIM8, TSC22D3, TSHZ3, TUBB2A, TUBB6, TXNRD2, UCP2, UPP1, VCL, VEGFA, VWA1, WNK4, WNT3, ZBTB7B, ZC3H12A, ZFP36, ZFP36L1

Down-regulated or lower (250):
STOM, SEMA6D, ARHGEF10, PRKCB, SYT6, FGFR2, FOXB1, IRX2, SMARCA2, PLCH1, GARNL3, PDGFRA, LHFPL5, LPAR3, SPATA17, ZNF587B, DAZL, SRSF6, TNMD, PPP2R2B, EFCAB13, RP3-449O17.1, KLHL14, CTD-2010I16.1, BCOR,
GRM3, CFAP91, UGT1A1, RAB29, DDX17, DHFR, KCNJ1, USP32P2, RP11-667M19.9, LRRTM3, PAPLN, SYCP1, FGF4, DCX, CACNA1A, APOL4, USP32P3, LAMA2, KCND2, TMPRSS2, AC092881.1, PBX1, RP11-159D12.5, DNAH11, MARCHF1,
LEPR, NFKBIZ, STC1, NAALAD2, SPIN2A, GNPTAB, TRPM3, SELENOP, AXIN2, RPGRIP1, LHX4, ADAM28, PDXDC2P, BMS1P1, PPIL6, PRKCA, CYP46A1, AP003068.18, PTCH1, NRXN1, RASGEF1B, POU3F4, HESX1, CNMD, OR7E12P,
YEATS4, FAM220CP, RP11-30L15.4, TMEM150C, NEGR1, ATOH1, GET1P1, GPR160, EFHC2, FRAT2, SYNE2, SMOC2, SLC12A1, SFRP1, FSBP, SPDYE16, GLB1L3, GOLGA2P5, ZDHHC11B, DPYSL3, PAQR5, MCCC1, RHBDL3, TFDP2, ANKRD18CP,
CACNB4, WDR76, KRTAP5-11, ADGRG2, PBLD, KLKB1, BMS1P4, THBS2, IDO1, RBM15, HERC2P9, PLP1, LRRC7, ATXN7L1, BRD8, MCF2L2, MCM4, SEMA5B, SLC25A27, TRIM66, NUDT3, DCUN1D2, RP1L1, PRKX, GDPD2,
AGAP6, ABCG1, SALL3, TERF1, MSI2, STRIP2, WDR49, ADGRF3, SLC1A3, MCM6, AASS, PMFBP1, SNX5, AACSP1, HTR1D, SRGAP3, UBE2G2, MASP2, NPIPB15, AKR7A2P1, VDAC1P8, SALL4, AC000367.1, ZIC3, CTNNA2,
HP1BP3, SLC8A1, AUTS2, OTX2, EPB41L4A, SETD6, EFEMP1, GRIA3, ATP11A, KLB, PLPP3, SLITRK3, ATXN3, CECR7, CTNND2, SOX2, EBLN2, WDR27, MAGI2, SRSF5, SLC4A8, C1orf21, CDCA7L, CNTF, RP5-1155K23.4,
ANKRD10, POTEI, SPOCK3, ANKRD36B, KYNU, SCN9A, MCF2L, FAM227A, PRDM14, COL4A5, PAX6, UBE2Q2P2, GABRE, GTF2IP4, AFG3L1P, MRPS17P1, TNFRSF11A, FAM124A, FEZF1, SNRPA1, SPATA31C1, LPAR4, TRPC4, ZNF398, KCNG3,
AUH, LEAP2, CACHD1, PRKY, PDPR, ZNF322P1, KIT, THRAP3, MAP2K6, OPCML, OPN1SW, ESRRAP2, NPTX1, CNTN1, BCL2L11, SAMHD1, EP400P1, AGAP4, INPP4A, SOX21, SPDYE2, COL25A1, RP11-501C14.7, PRICKLE1, NUDT6,
CDH7, KCNN3, CYP27C1, C6orf141, TRIM38, MANBA, SP8, GPRIN3, SNTG2, CRB2, PIGR, CA5A, GADD45G, SEMA5A, RP11-520B13.8, C16orf54, LRRTM4, TSSK4, IZUMO2, RP11-848G14.5, PRORSD1P, RP11-632K20.7, COL21A1, CDCA7, SKIDA1
